Organism: Mus musculus
Source: Enrichr library RNAseq Automatic GEO Signatures Mouse
Set type: genes differentially expressed between conditions of a GEO RNA-seq study

Up-regulated or higher (250):
1700066M21Rik, 2510009E07Rik, 2810047C21Rik1, AA986860, Aar2, Abcd2, Abi3bp, Acaa2, Adamts2, Adarb2, Adcy2, Adgra3, AI464131, AI837181, Aifm2, Akr1c13, Als2, Amdhd2, Amt, Apba2, Arap1, Asap1, Asb8, Astn1, B3gnt5,
Bdnf, Bivm, Brinp2, Brinp3, C1qtnf6, Cactin, Cbr4, Cc2d2a, Ccdc71, Ccdc91, Ccnjl, Cd163, Cdh11, Cdh6, Cerk, Cln6, Cnnm2, Col22a1, Col5a1, Col5a2, Commd5, Cpped1, Cspg4, Ctif, Cttnbp2,
D17H6S53E, Dab2, Dchs2, Ddit4, Ddr2, Ddx28, Dnajc16, Dock1, Dok5, Ece1, Eci2, Ednra, Elfn1, Ets1, Eya1, Faap100, Fahd1, Flrt2, Flrt3, Frk, Fryl, Fzd7, G0s2, Gas7, Ghdc,
Gjc3, Gm10705, Gm14288, Gm19680, Gm29460, Gm7324, Gm7803, Grk3, Grm3, Grn, H2-Ab1, H2-T23, Hdhd5, Heg1, Helb, Hlx, Hrc, Ifi27, Ifit2, Inpp1, Ints5, Irx3, Itga3, Itgb8, Jup,
Kcnc3, Kcnd3, Kctd1, Kctd12b, Klhl9, Ky, Lama1, Lemd1, Lipe, Lmo7, Lpar4, Lrrc4c, Lrrn2, Lrrtm1, Lrrtm4, Lynx1, Mad2l1bp, Maged2, Magi2, Maip1, Manea, Masp1, Mblac1, Me3, Mettl27,
Mief1, mt-Atp8, mt-Co2, Mtrnr2l7, Mup6, Mvk, Myo10, Myo16, Nap1l3, Ncan, Ngfr, Npas3, Nrp1, Nrxn3, Nupr1, Ogdhl, Olfml1, Orai1, Oxsm, P2ry2, Palld, Pank1, Pcdh18, Pcdha12, Pcdhac1,
Pcdhb6, Pck2, Pcyt2, Pde7b, Pdpr, Peak1, Phax, Pigq, Pitpnc1, Plekhf1, Plekho2, Plod1, Pml, Poln, Polr1has, Ppara, Ptprd, Pwwp4a, Qsox1, Rab32, Ramacl, Rassf2, Rbms2, Rfxank, Rhog,
Rigi, Rmi1, Rpap1, Rtl8a, Rtl8b, Rtl8c, Rtp4, Sall1, Sall2, Samd9l, Scrn1, Sdk1, Sil1, Sirt6, Slc2a12, Slc2a6, Slc36a1, Slc38a7, Slc46a3, Slc67a2, Slc9a9, Slitrk2, Smpd1, Snx33, Sox5,
Speg, Sphk2, Sspn, St6gal1, St6gal2, Steap2, Rp2, Suox, Syndig1l, Synpr, Syt9, Tacc1, Tacc2, Tafa2, Taok3, Thap2, Tmem132e, Tmem184c, Tmem255a, Tmem260, Tmem94, Tmtc2, Tnrc6b, Tpbg, Tpp1,
Trim56, Tshz3, Tsku, Tstd3, Tti1, Tyw2, Ubqln2, Vangl1, Wdfy1, Wnt4, Wnt6, Zbed3, Zfp277, Zfp422-ps, Zfp503, Zfp691, Zfp771, Zfp773, Zfp775, Zfp781a, Zic1, Zkscan17, Znf41-ps, Zswim5, Zxdc

Down-regulated or lower (250):
Cd9, C1qtnf12, Hnrnph1, Gm14305, Flnc, B3galt5, Col12a1, Gnl2, Gm10557, Adamts9, Gcnt2, Vat1, Fabp5, Cmtm4, Clip4, Kdg4-ps1, Tatdn2, Vcl, Tuba1a, Gm42674, Crip2, Pllp, Arhgdig, Pfdn2, Xlr3b,
Mtmr7, Drc4, Mat2a, Yipf4, Cnksr3, Macir, Lxn, Gm2316, Ptma, Plekhd1, Slc39a14, Lmna, Ivns1abp, Pltp, Rps2-ps10, Map4k3, Slc7a6, Ccdc190, Rif1, Gm16867, Dnajb1, Sema3f, Slc22a4, Tnnt1, Tead4,
Gtf2h1, Pvalb, Tox2, Sdad1, Prom1, Col9a3, Gbp6, Trim47, Gm44126, Ier3, Isy1, Ramp1, Tmod1, Cltb, Cav2, Cd109, Pkp2, 4921524J17Rik, Parp16, Pcdhga11, S100a6, Ly6h, BC022687, Spata31f1a, En2,
Serf1, Msl3l2, S100a1, Moxd1, Gm3883, Cntf, Igf2bp3, Tomm20, Gm5944, Dhrs1, Net1, Arpc5, Atxn7l1, Gjc1, Nkx2-2, Fubp1, Fgl2, Lpcat4, Angpt1, Spryd7, A2m, Matn2, F2rl1, Atp1a1, Igfbpl1,
Mpg, Eftud2, Lipo3, Cav1, Pla2g4a, Icosl, Met, Col18a1, Tnfrsf4, Lrriq3, Cyp20a1, Rbmx, Slc22a17, Cnn3, Ccn2, Armc6, Clu, Gpnmb, Eps8l1, C4b, Eif1a, Rpl17-ps8, Mybl1, Cdsn, Nme5,
Ggct, Cacna2d1, Lgals3, Nek6, Clgn, Gm15459, Sbno2, Anxa2, Meaf6, Dclk1, Scube3, Wnt9a, Sec16b, Plagl2, Qng1, Dapp1, Wdr1, Rnase1, Aprt, Cavin3, Hspb1, Mob4, Pitpnm1, Hmga1, Ahnak2,
Ppp1r2, Actr3-ps, Cnpy1, Cd36, Gm5786, Gm13204, Cebpd, Frrs1l, Ormdl1, Myof, Pfkfb3, GM28048, Togaram2, Shisa2, Sp8, Zfp185, Ythdf2, Tspan4, Pcdhga10, Arf2, Lpgat1, Nat10, Il1r1, Pus7, Alkbh1,
Nmb, Flvcr1, Cd59a, Unc5b, Ggta1, Orai2, Stmn2, Flna, Rerg, Tyrp1, Gfap, Rlbp1, Maff, Snx24, Tmem86b, Vtn, Glycam1, St3gal4, Gm7809, Asb4, Pabpn1, Ppl, Gas6, Gm12715, Dbndd2,
Gm14419, Gucy1a1, Rgs4, Niban3, Amd1, Med22, S100a16, S1pr3, Ccdc62, Fjx1, Socs3, Zfp1009, Bcor, Klf5, Map10, Flot2, Efhd2, Ddx3x, Ebf3, Gm6254, Osmr, Styx-ps, Podxl, Mmp14, Sec61a2,
Ppfibp1, Il6ra, Cttn, Pdlim4, Kcnf1, Cds1, Sgms2, Ccdc148, Anxa7, Mlst8, Tagln3, Galm, Cfap53, Serpina3n, Galnt15, Sertad4, Adamts1, Snu13, Nup58, Cdk5rap1, Tmie, Gm2237, Il33, Calb1, Card19

Gene list: Ythdf2-Mediated M6A Clearance Modulates GSE104867 1
Study: GSE104867
